# Pravastatin (sodium)_NCI-H23

Organism: Homo sapiens
Source: Harmonizome dataset Tahoe Therapeutics Tahoe 100M Perturbation Atlas
Set type: drug perturbation
Association: gene-drug perturbation associations by differential expression of gene following drug perturbation
Measurement: gene expression by RNA-seq

Pravastatin (sodium) perturbation in NCI-H23 cell line (Tahoe Therapeutics)

Increased expression (100):
- AKAP12 (A-kinase anchoring protein 12)
- KTN1 (kinectin 1)
- HSP90AB1 (heat shock protein 90 alpha family class B member 1)
- HNRNPA2B1 (heterogeneous nuclear ribonucleoprotein A2/B1)
- RBM25 (RNA binding motif protein 25)
- HSP90AA1 (heat shock protein 90 alpha family class A member 1)
- SMC4 (structural maintenance of chromosomes 4)
- SLC2A3 (solute carrier family 2 member 3)
- SET (SET nuclear proto-oncogene)
- VIM (vimentin)
- LUC7L3 (LUC7 like 3 pre-mRNA splicing factor)
- PNN (pinin, desmosome associated protein)
- TPI1 (triosephosphate isomerase 1)
- HSPD1 (heat shock protein family D (Hsp60) member 1)
- RPS12 (ribosomal protein S12)
- HDGF (heparin binding growth factor)
- ZCCHC7 (zinc finger CCHC-type containing 7)
- MT2A (metallothionein 2A)
- EIF5B (eukaryotic translation initiation factor 5B)
- RPS3 (ribosomal protein S3)
- GBE1 (1,4-alpha-glucan branching enzyme 1)
- KCNMA1 (potassium calcium-activated channel subfamily M alpha 1)
- RPL37A (ribosomal protein L37a)
- RPL26 (ribosomal protein L26)
- BNIP3L (BCL2 interacting protein 3 like)
- ANKRD36 (ankyrin repeat domain 36)
- CBX3 (chromobox 3)
- PPIG (peptidylprolyl isomerase G)
- AKAP9 (A-kinase anchoring protein 9)
- NAP1L1 (nucleosome assembly protein 1 like 1)
- TOP2A (DNA topoisomerase II alpha)
- UACA (uveal autoantigen with coiled-coil domains and ankyrin repeats)
- YBX1 (Y-box binding protein 1)
- ANKRD28 (ankyrin repeat domain 28)
- RPS8 (ribosomal protein S8)
- RAB6A (RAB6A, member RAS oncogene family)
- RPS17 (ribosomal protein S17)
- RPS6 (ribosomal protein S6)
- SMAP1 (small ArfGAP 1)
- NUCKS1 (nuclear casein kinase and cyclin dependent kinase substrate 1)
- RPS27 (ribosomal protein S27)
- NCKAP1 (NCK associated protein 1)
- SERBP1 (SERPINE1 mRNA binding protein 1)
- PTMA (prothymosin alpha)
- MLLT10 (MLLT10 histone lysine methyltransferase DOT1L cofactor)
- PRELID2 (PRELI domain containing 2)
- HNRNPA3 (heterogeneous nuclear ribonucleoprotein A3)
- CEP192 (centrosomal protein 192)
- EIF3A (eukaryotic translation initiation factor 3 subunit A)
- FAM168A (family with sequence similarity 168 member A)
- TMEM14B (transmembrane protein 14B)
- PABPN1 (poly(A) binding protein nuclear 1)
- PCBP2 (poly(rC) binding protein 2)
- AVL9 (AVL9 cell migration associated)
- NUP58 (nucleoporin 58)
- RPL9 (ribosomal protein L9)
- CHD1L (chromodomain helicase DNA binding protein 1 like)
- PRPF40A (pre-mRNA processing factor 40A)
- KIF5B (kinesin family member 5B)
- HNRNPM (heterogeneous nuclear ribonucleoprotein M)
- PPP1R21 (protein phosphatase 1 regulatory subunit 21)
- PNISR (PNN interacting serine and arginine rich protein)
- ZNF292 (zinc finger protein 292)
- ATP5F1E (ATP synthase F1 subunit epsilon)
- RPS26 (ribosomal protein S26)
- PPME1 (protein phosphatase methylesterase 1)
- BAIAP2L1 (BAR/IMD domain containing adaptor protein 2 like 1)
- RPL27 (ribosomal protein L27)
- PSMA7 (proteasome 20S subunit alpha 7)
- ANP32E (acidic nuclear phosphoprotein 32 family member E)
- KMT2E (lysine methyltransferase 2E (inactive))
- SMARCC1 (SWI/SNF related BAF chromatin remodeling complex subunit C1)
- BABAM2 (BRISC and BRCA1 A complex member 2)
- LRRFIP1 (LRR binding FLII interacting protein 1)
- LDHB (lactate dehydrogenase B)
- SREK1 (splicing regulatory glutamic acid and lysine rich protein 1)
- SLC25A5 (solute carrier family 25 member 5)
- ARHGEF11 (Rho guanine nucleotide exchange factor 11)
- ANKRD36B (ankyrin repeat domain 36B)
- DNAJC21 (DnaJ heat shock protein family (Hsp40) member C21)
- BBX (BBX high mobility group box domain containing)
- RPL5 (ribosomal protein L5)
- CASC3 (CASC3 exon junction complex subunit)
- TOMM20 (translocase of outer mitochondrial membrane 20)
- ZBTB20 (zinc finger and BTB domain containing 20)
- TPM3 (tropomyosin 3)
- RBM6 (RNA binding motif protein 6)
- CENPF (centromere protein F)
- RPS21 (ribosomal protein S21)
- FAM162A (family with sequence similarity 162 member A)
- NGLY1 (N-glycanase 1)
- PFKP (phosphofructokinase, platelet)
- PFKFB4 (6-phosphofructo-2-kinase/fructose-2,6-biphosphatase 4)
- RPS2 (ribosomal protein S2)
- FAF1 (Fas associated factor 1)
- TFDP2 (transcription factor Dp-2)
- GIGYF2 (GRB10 interacting GYF protein 2)
- UBN2 (ubinuclein 2)
- USP24 (ubiquitin specific peptidase 24)
- EIF5AL1 (eukaryotic translation initiation factor 5A like 1)

Decreased expression (100):
GAPDH, TXNRD1, TFPI2, HSPA5, IGF1R, EGR1, ACTG1, UBC, PDE4D, OSMR, PABPC1, ELL2, VCL, MCL1, HERC4, PDE10A, SMURF2, RAB7A, TRIP12, EML4, NABP1, GNB1, PHLDB2, TM4SF1, ZSWIM6,
AHNAK, KPNA4, HSP90B1, STAT1, SLC38A2, ITGB1, POLR2A, GRAMD1B, NF1, DDX5, ATF6, LOC102724023, RIMS2, NCOA7, PARP14, EEF2, FBXO11, EIF4G3, ZNFX1, PHLDA1, SPAG9, ATP1B3, NIPBL, CLTC, IER3,
NFE2L2, FUS, LRPPRC, CRK, LOC112694756, CDK12, TPT1, EIF4A1, SCD, WNT2B, TMSB10, CDK17, EXT1, ZFAND3, CCND1, SEMA3C, KLF7, INTS6, TANC2, STAU1, H1-0, ADAR, MORF4L2, WSB1, KLF6,
SPRED2, PLSCR1, SYNE2, TAS2R14, PRRC2B, RBM39, RPS15, SNAP25, RIGI, SETX, ARPC2, TMEM131, RAB1A, YAP1, PDIA3, HDLBP, JUN, RPL8, MYL12A, BICD1, KDM3A, CTTN, HIVEP2, RAB10, PPP1R10
